Sesaminol C2C12 Myogenesis Pathway GSE147599 1
Mus musculus, Enrichr library RNAseq Automatic GEO Signatures Mouse

Study: GSE147599
Set type: genes differentially expressed between conditions of a GEO RNA-seq study

Up-regulated or higher (250):
Aacs, Abcc4, Abhd12, Abhd5, Acaca, Adamtsl3, Adgrl2, Adissp, AI413582, Ak4, Ampd3, Anpep, Ap3s1, Apln, Arsa, Asah1, Atp6ap2, Atp6v0c, Atp6v0c-ps2, Atp6v0d1, Atp6v1a, B2m, B4galt5, BC022687, Bnip3,
Bnip3l, Ca6, Ca8, Ca9, Cadm1, Capg, Casp4, Ccl7, Ccl8, Cd14, Cd34, Cd68, Cd9, Cept1, Cers4, Ch25h, Chp1, Chst1, Cln5, Clstn1, Cndp2, Cp, Cpe, Cpeb1, Cpt1a,
Creg1, Cst3, Cst6, Cstb, Ctsa, Ctsb, Ctsd, Cyp51, Dbp, Degs1, Dhcr24, Dnajb1, Dpp7, Eeig2, Egln1, Ei24, Elovl5, Elovl6, Eno2, Enpp2, Ephx1, Eps8, Ereg, Ero1a, Esd,
Evi2a, Fasn, Fgf10, Fnip2, Fosl1, Foxred2, Ftl1, Fxyd5, Galm, Gdpd1, Gla, Glmp, GM43738, Gng4, Gnpda1, Gpr137b, Gramd4, Grem1, Gsta4, Gstm1, Gypc, H2-T23, Hdac4, Hexa, Hexb,
Hgsnat, Higd1a, Hk2, Hmga1, Hmga1b, Hmga2, Hmgcs1, Hmox1, Hpse, Hsd17b7, Hspa1b, Hyal1, Idi1, Ier3, Ifi203, Ifi30, Ifit3, Ifrd1, Insig1, Irf2bp2, Itpk1, Itpr2, Itpr3, Kbtbd11, Kctd2,
Kdm4b, Kdsr, Kif1a, Kitl, Lamb2, Layn, Ldlr, Lgals3, LHFP, Lipa, Lonp1, Lpin1, Lrp8, Lss, Ly6e, Fez1, Maff, Maoa, Mgst1, Mif, Mindy2, Mlkl, Mllt3, Mrgpre, Mroh1,
Mrps6, Msmo1, Mt1, Mt2, Mxi1, Myo1d, Myo5a, Naglu, Nampt, Ndrg1, Neo1, Neu1, Nhsl3, Npc1, Npc2, Nqo1, Optn, Ostf1, P2rx6, P4ha2, Pank3, Pdk1, Pdpn, Pgam1, Pgam1-ps2,
Pgd, Pip4p1, Pkm, Plekhm1, Plin2, Plin4, Pltp, Pnrc1, Pgf, Ptgs1, Ptprj, Ptprm, Ptrh1, Pmp22, Qng1, Rab32, Rai14, Ranbp3l, Rasa3, Rassf5, Rbpj, Rdh11, Rere, Retreg2, Rgs2,
Rnf145, Rnf157, Rragc, Rragd, Sat1, Sc5d, Scara5, Scpep1, Sdc4, Serpine2, Spp1, Sh3bgrl3, Slc15a4, Slc16a3, Slc19a2, Slc25a1, Slc27a1, Slc2a1, Slc5a3, Slc66a3, Smim14, Acat2, Sord, Sqle, Sqstm1,
Srxn1, Stard4, Stat2, Steap3, Stk24, Stk38l, Stxbp1, Swap70, Tbc1d2, Tbc1d4, Tecpr1, Tex264, Thbd, Tinagl1, Tmem151a, Tnfsf9, Tpp1, Trp53inp1, Tspan5, Uap1l1, Vat1, Vegfb, Zfand2a, Zfp395, Zfpm2

Down-regulated or lower (250):
Aamdc, Ablim3, Acsl6, Actc1, Actn2, Adam12, Adamts4, Adamtsl2, Adgrg1, Adprhl1, Adss1, Afap1l1, Aff3, Aif1l, Alox5, Alpk3, Ankrd23, Ano5, Apobec2, Arpp21, Art1, Art5, Aspn, Atp1a2, Atp2a1,
Btbd17, C1qtnf3, Cacna1s, Camk2a, Camk2b, Cap2, Capn3, Casq1, Casq2, Cav3, Cavin4, Cbfa2t3, Ccdc162, Ccn1, Ccn5, Cd200, Cd24a, Cdkn1c, Chrd, Chrnb1, Chst13, Cilp, Ckb, Cmklr1, Cnn2,
Col1a1, Col5a1, Col5a3, Col8a1, Colec10, Coq8a, Csdc2, Csrp3, Ctxn3, D630003M21Rik, Dbn1, Dcaf8l, Deptor, Dhrs7c, Dnajb5, Dok7, Dpt, E2f2, Egr3, Lbp, Enpp1, Extl1, Fam167a, Fam171a2, Fam20a,
Fam78a, Fbxw7, Fgf11, Fgf21, Fgfr4, Filip1, Fmnl1, Fndc1, Fndc5, Foxo6, Fxyd6, Fzd2, Galnt6, Rgs16, Gdf5, Gjb3, Gm12439, Gm14137, Gpd1, Gprc5c, Gpx3, Hbegf, Hdac9, Hephl1, Heyl,
Hip1, Hmgn2-ps, Hrc, Hspb7, Htr2b, Igf1, Il2rb, Il2rg, Il4ra, Inava, Inpp4b, Itgb1bp2, Kcnb1, Kcnj12, Kcnq4, Kif26b, Klhl31, Klhl34, Klhl41, Mafa, Ldb3, Lmod2, Lmod3, Loxl1, Loxl3,
Mamdc2, Mamstr, Map3k7cl, Mb, Mef2c, Midn, Mmp15, Mustn1, Mybpc1, Mybpc2, Myh1, Myh3, Myh4, Myh7, Myh7b, Myh8, Myl2, Myl4, Myl6b, Myl9, Mylk3, Mylk4, Myom1, Myom3, Myoz2,
Mypn, Myzap, Neb, Nefl, Neurl1a, Nid2, Nmrk2, Nos1, Npnt, Nrap, Obsl1, Omd, Osbp2, Otog, Oxtr, Padi2, Patj, Pde2a, Pdgfb, Pdgfrb, Pfkm, Pik3c2b, Pkia, Plaat3, Plat,
Plau, Plekha7, Plekhg5, Plpp7, Pmepa1, Popdc2, Porcn, Ppfia4, Prag1, Prkag3, Pstpip1, Ptn, Pxdn, Pygm, R3hdml, Rab44, Rbm38, Rdh5, Reep1, Rgma, Cd36, Schip1, Scn10a, Scn4a, Sema3g,
Sema7a, Serinc5, Sgcg, Sh3bgr, Slc44a4, Slc4a3, Smg6, Smim5, Smpx, Smyd1, Snai1, Sntb1, Sohlh2, Sox11, Sox8, Srl, Srpk3, Stac3, Susd5, Synpo2, Synpo2l, Syt12, Tagln, Tas1r1, Tbc1d8,
Tcap, Tceal7, Tenm3, Tgfb3, Thbs2, Tmem158, Tmem182, Tmem62, Tmem86a, Tnc, Tnnc2, Tnni1, Tnni2, Tnnt1, Tnnt2, Tnnt3, Tpm2, Trabd2b, Trim72, Trp63, Tspan32, Txlnb, Unc45b, Vasp, Wnt10a
